# indometacin-453

Organism: Homo sapiens
Source: Harmonizome dataset CMAP Signatures of Differentially Expressed Genes for Small Molecules
Set type: small molecule perturbation
Association: gene-small molecule associations by differential expression of gene following small molecule perturbation
Measurement: gene expression by microarray

Increased expression (100):
- ACOT11 (acyl-CoA thioesterase 11)
- ACTC1 (actin alpha cardiac muscle 1)
- ADAM5 (ADAM metallopeptidase domain 5 (pseudogene))
- ADISSP (adipose secreted signaling protein)
- AFF1 (ALF transcription elongation factor 1)
- AKR1C2 (aldo-keto reductase family 1 member C2)
- ALCAM (activated leukocyte cell adhesion molecule)
- ARMH3 (armadillo like helical domain containing 3)
- ATN1 (atrophin 1)
- ATXN2 (ataxin 2)
- BAZ2A (bromodomain adjacent to zinc finger domain 2A)
- BLK (BLK proto-oncogene, Src family tyrosine kinase)
- C1orf105 (chromosome 1 open reading frame 105)
- CCN1 (cellular communication network factor 1)
- CDC25A (cell division cycle 25A)
- CHMP1B (charged multivesicular body protein 1B)
- CLBA1 (clathrin binding box of aftiphilin containing 1)
- CMTR1 (cap methyltransferase 1)
- COL18A1 (collagen type XVIII alpha 1 chain)
- COL5A3 (collagen type V alpha 3 chain)
- CPB1 (carboxypeptidase B1)
- CSH2 (chorionic somatomammotropin hormone 2)
- CXCL12 (C-X-C motif chemokine ligand 12)
- CYP2D6 (cytochrome P450 family 2 subfamily D member 6 (gene/pseudogene))
- DENND3 (DENN domain containing 3)
- DLAT (dihydrolipoamide S-acetyltransferase)
- DMTN (dematin actin binding protein)
- EFNB3 (ephrin B3)
- EGFR (epidermal growth factor receptor)
- EGR3 (early growth response 3)
- ELF2 (E74 like ETS transcription factor 2)
- FAM110B (family with sequence similarity 110 member B)
- FBLN1 (fibulin 1)
- FOSL2 (FOS like 2, AP-1 transcription factor subunit)
- FOXRED2 (FAD dependent oxidoreductase domain containing 2)
- FRAT1 (FRAT regulator of Wnt signaling pathway 1)
- GAB2 (GRB2 associated binding protein 2)
- GADD45B (growth arrest and DNA damage inducible beta)
- GP6 (glycoprotein VI platelet)
- GPATCH4 (G-patch domain containing 4 (gene/pseudogene))
- GPATCH8 (G-patch domain containing 8)
- GRIP2 (glutamate receptor interacting protein 2)
- GYPB (glycophorin B (MNS blood group))
- H4C11 (H4 clustered histone 11)
- HABP2 (hyaluronan binding protein 2)
- HLA-G (major histocompatibility complex, class I, G)
- HOXA11 (homeobox A11)
- IL11 (interleukin 11)
- ILK (integrin linked kinase)
- KHSRP (KH-type splicing regulatory protein)
- LDLR (low density lipoprotein receptor)
- LEMD3 (LEM domain containing 3)
- LGALS8 (galectin 8)
- LMTK1 (lemur tail kinase 1)
- MINDY3 (MINDY lysine 48 deubiquitinase 3)
- MNAT1 (MNAT1 component of CDK activating kinase)
- MOSPD2 (motile sperm domain containing 2)
- MRNIP (MRN complex interacting protein)
- MTARC2 (mitochondrial amidoxime reducing component 2)
- MVK (mevalonate kinase)
- MXD4 (MAX dimerization protein 4)
- MYBL1 (MYB proto-oncogene like 1)
- NDRG2 (NDRG family member 2)
- NES (nestin)
- NF1 (neurofibromin 1)
- NMT1 (N-myristoyltransferase 1)
- NRGN (neurogranin)
- OTUD4 (OTU deubiquitinase 4)
- PACRG (parkin coregulated)
- PAFAH1B1 (platelet activating factor acetylhydrolase 1b regulatory subunit 1)
- PELP1 (proline, glutamate and leucine rich protein 1)
- PHC1 (polyhomeotic homolog 1)
- POLG (DNA polymerase gamma, catalytic subunit)
- PPFIA3 (PPFI scaffold protein A3)
- PPP2R1B (protein phosphatase 2 scaffold subunit Abeta)
- RBL2 (RB transcriptional corepressor like 2)
- RGS3 (regulator of G protein signaling 3)
- RNF220 (ring finger protein 220)
- SCYL3 (SCY1 like pseudokinase 3)
- SFTPC (surfactant protein C)
- SH2B2 (SH2B adaptor protein 2)
- SIDT2 (SID1 transmembrane family member 2)
- SIGMAR1 (sigma receptor chaperone 1)
- SLC45A2 (solute carrier family 45 member 2)
- SPTLC2 (serine palmitoyltransferase long chain base subunit 2)
- SZRD1 (SUZ RNA binding domain containing 1)
- TCF3 (transcription factor 3)
- TCL1A (TCL1 family AKT coactivator A)
- TCP11L1 (t-complex 11 like 1)
- TM6SF1 (transmembrane 6 superfamily member 1)
- TNFRSF21 (TNF receptor superfamily member 21)
- TP53I11 (tumor protein p53 inducible protein 11)
- TRIM14 (tripartite motif containing 14)
- TRIM29 (tripartite motif containing 29)
- TRIM33 (tripartite motif containing 33)
- TTLL4 (tubulin tyrosine ligase like 4)
- VCX2 (variable charge X-linked 2)
- ZFR (zinc finger RNA binding protein)
- ZNF335 (zinc finger protein 335)
- ZNF654 (zinc finger protein 654)

Decreased expression (99):
- ALDH2 (aldehyde dehydrogenase 2 family member)
- ALPK1 (alpha kinase 1)
- ASB9 (ankyrin repeat and SOCS box containing 9)
- ATAD2B (ATPase family AAA domain containing 2B)
- ATXN8OS (ATXN8 opposite strand lncRNA)
- B3GNT3 (UDP-GlcNAc:betaGal beta-1,3-N-acetylglucosaminyltransferase 3)
- BCL2L14 (BCL2 like 14)
- BIK (BCL2 interacting killer)
- BSCL2 (BSCL2 lipid droplet biogenesis associated, seipin)
- C1QTNF1 (C1q and TNF related 1)
- CADPS2 (calcium dependent secretion activator 2)
- CAV3 (caveolin 3)
- CCR8 (C-C motif chemokine receptor 8)
- CCS (copper chaperone for superoxide dismutase)
- CDK5RAP2 (CDK5 regulatory subunit associated protein 2)
- CFAP74 (cilia and flagella associated protein 74)
- CPNE7 (copine 7)
- CSGALNACT2 (chondroitin sulfate N-acetylgalactosaminyltransferase 2)
- CYB5R3 (cytochrome b5 reductase 3)
- DAAM1 (dishevelled associated activator of morphogenesis 1)
- DAPP1 (dual adaptor of phosphotyrosine and 3-phosphoinositides 1)
- DBR1 (debranching RNA lariats 1)
- DCAF10 (DDB1 and CUL4 associated factor 10)
- DET1 (DET1 partner of COP1 E3 ubiquitin ligase)
- DNAJB14 (DnaJ heat shock protein family (Hsp40) member B14)
- DNTTIP2 (deoxynucleotidyltransferase terminal interacting protein 2)
- DSCAM (DS cell adhesion molecule)
- DYNC1I1 (dynein cytoplasmic 1 intermediate chain 1)
- ECM2 (extracellular matrix protein 2)
- ECT2 (epithelial cell transforming 2)
- EFNA4 (ephrin A4)
- EGFL6 (EGF like domain multiple 6)
- ENTPD7 (ectonucleoside triphosphate diphosphohydrolase 7)
- EVPL (envoplakin)
- FGD6 (FYVE, RhoGEF and PH domain containing 6)
- FGFBP1 (fibroblast growth factor binding protein 1)
- FOXD1 (forkhead box D1)
- GMEB1 (glucocorticoid modulatory element binding protein 1)
- GOLPH3 (golgi phosphoprotein 3)
- GPRASP1 (G protein-coupled receptor associated sorting protein 1)
- GPRC5C (G protein-coupled receptor class C group 5 member C)
- GREB1L (GREB1 like retinoic acid receptor coactivator)
- GTF2I (general transcription factor IIi)
- HCG9 (HLA complex group 9)
- HCRT (hypocretin neuropeptide precursor)
- HTR1B (5-hydroxytryptamine receptor 1B)
- JMJD4 (jumonji domain containing 4)
- KLF15 (KLF transcription factor 15)
- KRT1 (keratin 1)
- LARP6 (La ribonucleoprotein 6, translational regulator)
- LEFTY2 (left-right determination factor 2)
- LIAS (lipoic acid synthetase)
- LYPD1 (LY6/PLAUR domain containing 1)
- MACROD1 (mono-ADP ribosylhydrolase 1)
- MAGT1 (magnesium transporter 1)
- MECR (mitochondrial trans-2-enoyl-CoA reductase)
- MGC2889 (uncharacterized protein MGC2889)
- MGST2 (microsomal glutathione S-transferase 2)
- MOB3B (MOB kinase activator 3B)
- MRPL44 (mitochondrial ribosomal protein L44)
- NAV2 (neuron navigator 2)
- NELL2 (neural EGFL like 2)
- NIP7 (nucleolar pre-rRNA processing protein NIP7)
- ODAD2 (outer dynein arm docking complex subunit 2)
- OMG (oligodendrocyte myelin glycoprotein)
- PHF11 (PHD finger protein 11)
- PLA2G12A (phospholipase A2 group XIIA)
- PLA2G2A (phospholipase A2 group IIA)
- PLCXD1 (phosphatidylinositol specific phospholipase C X domain containing 1)
- POLD4 (DNA polymerase delta 4, accessory subunit)
- PRRG2 (proline rich and Gla domain 2)
- PSAT1 (phosphoserine aminotransferase 1)
- RAB33B (RAB33B, member RAS oncogene family)
- RASAL1 (RAS protein activator like 1)
- REC8 (REC8 meiotic cohesin complex component)
- SDC3 (syndecan 3)
- SIL1 (SIL1 nucleotide exchange factor)
- SLC10A1 (solute carrier family 10 member 1)
- SLC25A24 (solute carrier family 25 member 24)
- SLC66A1 (solute carrier family 66 member 1)
- SLC66A3 (solute carrier family 66 member 3)
- SLC67A1-AS (SLC67A1 antisense RNA)
- SLC9A1 (solute carrier family 9 member A1)
- SND1-IT1 (SND1 intronic transcript 1)
- STUM (stum, mechanosensory transduction mediator homolog)
- TAGLN (transgelin)
- TBXT (T-box transcription factor T)
- TCIRG1 (T cell immune regulator 1, ATPase H+ transporting V0 subunit a3)
- TMEM176A (transmembrane protein 176A)
- TMEM38B (transmembrane protein 38B)
- TMEM53 (transmembrane protein 53)
- TMPRSS5 (transmembrane serine protease 5)
- TSNAXIP1 (translin associated factor X interacting protein 1)
- UNC93B1 (unc-93B1 regulator of TLR signaling)
- YJU2 (YJU2 splicing factor homolog)
- ZNF354A (zinc finger protein 354A)
- ZNF430 (zinc finger protein 430)
- ZNF652 (zinc finger protein 652)
- ZNHIT2 (zinc finger HIT-type containing 2)
